Organism: Homo sapiens
Source: BioGRID ORCS
Library: Brunello (human) (CRISPRn, knockout, Cas9)
Format: Pool, positive and negative selection
Genes scored: 19115
Analysis: CRISPRBetaBinomial
Hit criterion: Score.2 (p-Value) < 0.01
Study: Kwanten B (2023), PMID 36731340

Hits (2960):
TSC2, MYB, KCTD5, NF1, GSK3A, UBE2D3, TSC1, HNRNPD, COP1, PTEN, SRRD, TNIP2, RAB5C, PSENEN, TNPO1, PTPA, MBNL1, TRAF2, CUL3, VPS52, PPP2R1A, DDIT4, GSKIP, TRAF3, KEAP1,
ERF, PPP1R10, CBFB, KDSR, CTBP1, SLC35B2, CEACAM6, UBAP2L, CNOT2, U2AF1L4, NXT1, CSNK2A1, OTUD5, GNPNAT1, ZFP36L1, UBA5, CCZ1B, NUDCD2, ETV3, G6PD, UBP1, LZTR1, SPINT2, NEK6, BACH2,
RCOR3, SPRED2, SC5D, TFCP2, SCN1B, ZNF516, EFNA4, TRAF1, STK40, FUBP1, SPOP, ARRDC4, FABP5, VPS4A, FXYD5, PSMB3, PPP1R15A, DUSP4, LSS, AIM2, RCE1, NEFL, ARPC2, PPP2R5E, ZNF875,
ZNF850, POU3F1, CYB5R4, CCER2, ZNF148, PIGW, SMARCD1, PTPRG, BRD9, TSPAN8, DOLPP1, RASGRP4, DET1, PROSER3, TBCB, ZNF540, NUDT19, NCCRP1, PCBP2, XPO4, ITPKC, HMGXB3, PPM1A, CD177, CHD1,
CBFA2T2, TIA1, LRP10, NLRP7, TAF4, MUC1, MEF2B, SAMD4B, ADIPOR2, PGS1, AP3M2, LTBP3, ZNHIT3, RBM5, ESF1, FOXI3, N4BP1, LYPD5, ZNF668, IRF3, EDNRB, SDHAF1, INTS15, PRMT7, KCNC4,
LCOR, CTDNEP1, RAB25, UPK1A, GLMP, HYAL2, ID3, ABCC11, TNRC18, PLD3, LYPD4, JMJD1C, SARAF, GAPDHS, TOX4, TSSK2, CTBS, ZFR, DAG1, NUP88, MKNK2, SLCO1B3, ACVR1, HNRNPUL1, HELZ,
MAP4K1, SNRNP40, AIFM1, UBR5, CDK18, SNRK, ARHGEF35, FBXO27, CDSN, WDR49, OPA3, STC1, EMID1, HCN3, SLC43A3, GTPBP2, MARK4, SPRED3, PLB1, ACCS, PATL1, BIRC2, CT47A1, MRPL32, SERTAD1,
ZNF841, EIF4E2, KIF19, BAZ1B, DUSP9, CCL8, CCDC80, RNF122, TRIM35, SBSN, C1QB, SCARA5, LRRC73, RIBC1, HAPLN2, OAZ3, ALKBH6, NES, ANKRD65, ATCAY, SHKBP1, ZFC3H1, EPDR1, DENND1C, SIRT6,
TMEM100, PGAM1, BTG1, TRPC1, ZEB1, HRH3, RUNX1, PNPLA5, MED26, TRIM13, GLMN, RCN3, AAGAB, PRR12, SRFBP1, CENPO, SCARA3, CCDC57, NHSL2, PLBD2, PUSL1, LONRF1, ZNF792, CDX1, CA11,
MVP, SLC25A47, BCAR3, C1orf56, RBM12, DDX39A, HSD17B8, HOXA13, MED25, GDF1, C4BPA, WDR44, APOA4, H3C10, CDS1, NGEF, STX8, CCNE1, MSI2, USP17L29, FRAS1, GIGYF2, HHEX, SYTL3, BMPR1A,
THRAP3, ZNF334, F11R, HORMAD1, UBE2V1, SLC38A7, ZSCAN18, NDRG3, HNRNPK, EYA2, DRC12, DACT3, NPHS1, CBR1, KCNN3, KCNK2, BLK, ETV2, SYNE4, TMEM176A, TMEM147, CEACAM8, ZNF780A, PSMD1, OSBP2,
TBC1D8, UBE2L3, ALDOB, ARRDC3, PAK4, ILDR2, NKX2-6, ATP4A, ASNS, GATA4, NCF2, PLEKHG4, EPHB6, TMEM79, HDAC7, CBX5, SNAPIN, PTCD3, MED17, E2F3, TRAF6, FLG2, CRP, CPEB3, ANAPC13,
ST3GAL5, ZNF677, UBE2QL1, LHB, GRID2IP, ABL2, SEC22B, BORCS8-MEF2B, PLPP5, SOWAHD, MAP9, BFAR, PI4KB, MYBPC3, C9orf40, EGR3, BCHE, HJV, USP18, ETHE1, RBM48, SLFN12L, IQCN, CDY2A, DIO2,
LRCH4, NUP210L, VHLL, SLC16A6, ZNF35, TLCD4, SLCO6A1, CDC50A, COQ8B, PDE6C, IFTAP, QPCTL, FUT2, RTP3, RPUSD3, ALS2, DIDO1, SPTB, ARMH3, TPTEP2-CSNK1E, LRCH3, MTCH2, OTOP1, KCND1, DNAAF4,
CCDC87, FAM124A, MOCS1, CIMIP2A, PPP2R3B, TBL1XR1, PPM1N, UGDH, NDUFV3, USP17L19, ZHX1-C8orf76, FNBP1, EPC1, CST8, KCTD9, TMEM143, CFP, LCN15, NMNAT2, TMEM208, YDJC, CLEC1A, C19orf47, SMCO3, TMT1A,
GET3, CCDC150, EN1, UGT2B10, SMCO2, SEMA4A, THEM5, NLRP10, SLC38A5, DPH7, SLC5A10, HIPK1, MKRN3, NALF2, AIDA, FSCN1, OR8B8, SLC47A1, SOX9, RABEP1, ZNF585A, CNFN, CCDC190, RCOR1, SMC1A,
MAZ, TIAL1, IER5, TMEM39B, DCAF12L1, STMN4, COMTD1, C10orf105, PMF1-BGLAP, SLA, LY6G5B, PNLIPRP2, PCM1, KAZN, ZSCAN21, TOP1, ZNF395, ECM1, RETN, SV2A, ITGB4, LRRC46, CHERP, GSPT1, TOM1,
CBLL1, RPL10L, TXNRD3, BCL3, UGT1A10, KRTDAP, ANKS4B, SCIMP, PSMC3IP, KHDRBS2, CHD8, KDM6B, H2AZ1, C3AR1, CCDC134, PABIR2, ANKZF1, PDLIM1, PTGS2, ARL5A, CHD9, SLC2A3, RGPD5, LRATD1, ZNF682,
ADAMTSL4, APEX1, USP13, NUAK2, BRI3BP, PHKG1, TECRL, NINL, PNMA8B, DDX31, DUSP2, OR5M10, SPICE1, ST6GALNAC6, DUSP3, TPX2, ZNF516-DT, LDHC, NFKB1, GSK3B, FKBP14, IER2, CPNE9, ABCB6, OXNAD1,
PDZD11, OR10K2, CREB1, ABHD3, FBL, MAN1B1, HOXD13, ELOVL3, UGGT2, ZNF423, ATP7A, PSAP, LRRC3C, DRC2, CCDC25, OR10A5, COPS3, VWA7, RPH3AL, NTSR2, DCPH1, TGFBR3L, H2AC20, IGFL3, SLC25A2,
PYROXD1, CEMIP, CPSF4, RSPH10B, MOGAT3, SAMD11, COX14, ZDHHC5, KRTAP4-9, SH3PXD2A, PUM3, OR4A47, GFY, ANGPTL1, NOTCH4, RNASE10, MLLT11, DCAF4L1, ZNF404, FHL2, SERTAD4, GTF2A1, C11orf42, EIPR1, USP17L7,
CASP1, SCNN1D, CCDC142, CCDC174, PKIA, SLC30A1, KCTD16, CSNK2A3, IFNAR2, CC2D2A, RHO, SHROOM2, CXADR, RIMS2, ZNF233, OR2AT4, CCSER1, MRPL34, PRR15L, MC4R, SPRR1B, MFSD1, PNOC, DDX43, TMEM207,
RER1, EIF2B4, HADHA, LTAP1, ESYT3, INAVA, GSTA4, OLFML2A, JADE3, ACP1, ABCA5, STK4, MYLK4, TECR, MUC21, COPS7A, GRID2, OR13C5, AKAP1, HOXD12, EVPL, DEFB1, FZD3, PSME4, OR13A1,
KLHL30, CES2, HILPDA, RSPH9, SLC25A42, SIX5, DMRT2, SPATS1, PMCH, IFI16, KLHL8, CT47A2, AGPAT1, NUDT3, PLEKHA2, LIPF, DYDC1, EDC4, CD96, DENND1A, GNG4, DHX57, RNF103, PBX2, RGR,
GLP2R, SCUBE1, TMEM185A, PGM2, CCDC8, PLEKHF1, SCG2, CCN6, FIGNL2, MEP1A, LIN37, RFX7, ZNF812P, SGCZ, FOXC2, LGALS1, PDCL3, A1BG, ANKRD62, BMPER, ZNF142, UGT2B15, TFDP2, ZFP28, ZNF202,
CCDC92, FCRL2, OTC, CACNB3, RETREG2, TMEM33, ADAM2, IRGM, DACH2, PIK3C2G, CMIP, CRELD1, GRB7, SH3BP2, KRTAP1-3, EOMES, HSPA1B, DDRGK1, CDC20, CFAP210, NANOG, NUDT16, CADM2, LRTM1, IFI6,
FGF20, FOXB2, LZTS2, CDK5RAP2, TFG, LAMC2, ALPG, GLI4, HENMT1, MAGEL2, MAP7D1, ARMC1, PRELID1, KCTD6, NAA80, ANOS1, MAN2B2, FASTKD3, MRPS9, ALG9, VGF, GOLT1A, AHNAK, SLC35A5, ME1,
KRT82, NSG2, ZNF641, XAGE3, SERINC1, MGARP, CKAP4, FAM149A, TMEM14B, NT5DC2, SPINK8, SUMO1, FUT4, FBXO32, TMC4, COPS4, TATDN3, MYO1F, STAR, DCLRE1C, TRPM6, EFCAB9, DYSF, AP2B1, CFAP119,
CDYL, ZNFX1, CSAG1, ST8SIA2, GLUD2, SCFD2, RORC, KRT33B, CYP2F1, SORCS2, PYCARD, ARHGAP45, AQP8, DHRS9, NTMT2, ANKRD36B, ADGRL2, RUNDC1, CAPSL, THSD1, TULP3, MDFI, ZNF438, PRR23B, FAM209B,
GARIN5A, RIMBP3B, RTKN, CXorf38, ZNF701, SLC18A2, KLHL11, LRRC8B, GOT1L1, PCGF3, PCBP4, OR2F2, POLR3K, AREG, NFKBIL1, SYVN1, GTSF1, TMEM91, GDF11, TAAR5, HBE1, POGK, GABRD, USP8, ZNF382,
OR4F6, GMIP, EMC8, POLB, PRDX4, CST9, ELAVL1, APOBEC3G, SP100, GSR, VWA3B, OBP2B, NDUFS7, TRIP12, ZIC4, ARFGEF2, GLCCI1, CCL2, MIX23, NDUFA7, PARP3, TMEM132D, WDR6, NOS3, SSX4,
LMX1A, ACSS2, PSD2, MOS, OR9G4, GPD2, L3HYPDH, STMND1, FHL1, CLPS, ANKRD27, TRPM5, LRRC31, MROH9, ANK2, KRIT1, IRX2-DT, DHFR2, DDO, OXGR1, MIER2, PRKAB2, GRIPAP1, H3C11, SYCE1,
SMAD4, SNX31, MPC2, TANK, POU1F1, MMP16, UBAC2, DAOA, FHL5, CAPN1, SYT14, SLC25A44, ATP13A2, REST, MAGEB10, RAB30, ZBTB34, SPACA1, ADISSP, SEC31A, SZRD1, PCDHGA2, TMEM47, CTDP1, MACROD1,
CLVS1, BTBD2, SMIM29, ALDH3B2, MESP2, SMARCA2, PARL, ST14, LAP3, CD3G, OR2W1, COLGALT2, AHI1, RNF31, SLC27A3, HPX, CT47B1, USP17L10, PTPRJ, PLSCR1, PRDM12, PLA2G2A, GLB1, CXCL10, MAEL,
CCDC102B, ARSB, OPN1MW, TEKTL1, KDM3B, SLC22A15, HSF2BP, BLTP3A, POU6F1, NFAM1, DEFB105A, MAPK9, GPKOW, TAP2, PRSS54, TRPC7, LMOD1, CYTH1, TUBA3D, RPL41, EXD3, HARBI1, NUAK1, MRPS7, UBA1,
RSPO2, ABCG4, FAM186B, PARD3B, TMEM242, LAMC1, TP53AIP1, TFR2, HSPE1-MOB4, WDR64, RNF25, HTN1, LARP1B, KRTAP21-2, CUL1, PSG11, XPNPEP2, OR7C2, THRSP, PIAS3, OPRD1, CACNA2D1, MS4A10, SYT2, PLAC8,
EMC1, FMR1NB, LYPD3, THBS2, IDH3B, HYLS1, WEE2, CD244, AVPR1A, FASTKD1, PRB2, FAM222A, ELMOD1, TAB3, GAGE12H, AURKB, IFT122, TTC7B, GOSR2, ASAP2, NWD1, ARK2C, BAX, DDX41, KLHDC4,
DDR2, BLTP1, CALHM1, GGTLC1, NFXL1, PDCD7, SNRPC, ST8SIA3, FUT1, C9orf57, ZDHHC20, RAP2B, TPMT, C11orf24, GOLPH3, CHD7, AP3M1, CRISP3, PRICKLE1, GRK5, MALT1, CLEC4D, SLC35A3, GABRB1, CTSV,
CABLES2, NBPF8, HES1, LRRC42, SNHG28, OR4S1, WASHC4, EVL, ASB11, PDE8B, KRR1, EPHA5, CNOT12, IRAK1BP1, ZNF710, CAMKV, VANGL2, NFE2L1, USP46, WDCP, OR6K2, ARPC4-TTLL3, ZNF304, OSTN, RAB38,
ZNF285, ZBTB10, SLC45A1, OR1J2, CNNM4, HERPUD2, HDAC11, SLC35C1, CBARP, RAB1B, TMEM255B, BTNL8, SLC4A4, VCY1B, DYNC2I2, FLOT2, C11orf52, CASP10, MINDY3, METTL1, SORL1, ALDH6A1, IL17A, EID2B, KRTAP10-12,
CEMIP2, ZSWIM7, GPR33, OAZ2, SOAT1, RBP4, OTUD6B, TRIM64B, IRGQ, C10orf71, EFNB3, ZIC5, NEK11, PBX3, HSPA12B, APOBEC1, OR13C2, CTSO, ATP8B2, ZNF571, LIN28B, NFYB, IFNL2, TMEM14A, HIVEP1,
MIGA2, PRAMEF10, OR5M3, CD72, ZNF749, AKAP17A, TCHHL1, ZBTB8B, LORICRIN, MYOM3, MAP3K1, SLC16A12, NKX1-1, FGFRL1, GAR1, JAGN1, SRPK3, OSBPL2, MARCHF2, UPK2, ABLIM3, LDHAL6B, DEFB124, ZFP36, DEFB4A,
GLDC, DEFB106A, KIAA1217, JAM3, NUCB2, SH3RF3, TPCN2, PGC, PRR27, RGS3, PCDHA12, ZNF526, PGLYRP1, TANC2, ASIC5, ICA1, TRAIP, CCDC152, ZNF521, CSRNP2, LRRC8E, KCNK9, CFAP90, TMEM45A, OR5P2,
EMILIN2, ENPEP, SPIN1, PTK6, ERMN, CNEP1R1, MARCKSL1, GPR55, AGO2, ILRUN, MYL2, MCF2L2, TNNI3, LIM2, GOLGA8O, ZNF280A, UBE2E3, TNRC6C, FAM53B, SPA17, GNG2, C5orf67, SLC6A17, DENND5A, TTC33,
PAM, ZNF799, TAS2R10, TDRP, AQP3, NAP1L4, NAGA, MICU3, CDHR2, ABCA13, SLC8A3, ZNF16, C12orf76, QRICH1, PFKP, TBC1D14, MIGA1, PRSS38, ULBP2, BSCL2, KATNIP, SPCS2, DTX4, MYO1E, NKIRAS1,
FAM53A, TMEM259, PPP3CA, AKNAD1, OR2T12, RADX, C9orf152, DCBLD1, LRWD1, ROGDI, OAF, THEMIS2, ADGRF2P, PLOD2, GABRA5, SLC35D4, BMP8B, C16orf78, KRT2, ZKSCAN1, CNPY4, ATL2, AURKA, CSPG4, DOP1B,
ITSN1, NDST2, AFTPH, TSPAN32, EMP1, SYP, CPNE3, MMAB, FAM228A, HCRTR2, CATSPERT, FER, OR8B3, PPARGC1B, CNTN4, ABCC12, C8orf44-SGK3, RHPN1, BROX, MFAP3L, BLOC1S3, C12orf71, GRK4, RAG1, IGF2BP2,
HIF1AN, INTS6, ADH6, HRNR, OR2F1, NOS2, WDR53, FBXL3, RABGAP1L, FABP12, COPZ2, TMSB4X, EXOC2, KCNN4, WNT4, USP21, BTBD18, AIRE, DIAPH3, TICAM1, CDC42EP3, UCK1, SCG3, REEP3, PHKB,
NAV3, ZNF335, CHN2, PRDM14, CCDC7, CARD9, CYP2A7, DUSP5, PPP2R1B, DNAJA4, RSRP1, CD40LG, SLC22A2, PIWIL1, SORCS1, CAPN7, MYO1D, F11, ZHX1, PLPPR4, FGD5, ABHD16A, RNF26, KRTAP16-1, CAPRIN2,
GRM7, FCRL5, MYADM, RBP3, WDPCP, CCDC59, ANGPT4, MGAM2, SAMD5, STXBP4, ATXN1L, LRIF1, NIPAL3, IGFBP6, NVL, ZNF549, SCN4A, FERD3L, SAA2, SPATA25, OR5D18, WBP2NL, ZNF366, PCDH1, DRC1,
C10orf126, SCP2, ZNF653, CTAGE8, LGALS7B, C22orf42, ZNF419, PXN, UGT2B7, SIGIRR, TCF20, TBL2, TOR1AIP2, HELQ, PRKCH, DZIP1L, PRM2, MAP1B, OR2G2, KPLCE, CAPS2, TSPYL6, RTL6, MRI1, MYO10,
SERPINI2, FEV, LRRC63, CGAS, RLN1, CEP41, ZNF248, GOLGA8K, AFG1L, SPPL3, NKAIN2, HMGB4, CBX7, CCR8, LRRC10, LACTB2, TTC21A, NSUN2, TLN1, PTBP2, REN, KIF16B, ZC3H11A, CTSD, TENT5B,
ERLIN2, ZNF496, ZC3H6, ZCCHC2, REEP5, TTLL6, VSTM2L, BAK1, AGO1, NMI, ALOX12B, WWP2, EDA2R, PLIN4, AMER3, AFF2, TCEA2, SNX14, CCDC144NL, PRAMEF13, PRR32, SERP1, ARID4B, USP5, EMCN,
OR2A5, USP45, HGFAC, TMC2, CDO1, SACK1E, WNT16, MELK, OR6N1, OR10A4, ARL13B, PGAM5, MSANTD3, TICAM2, ME3, KCNK1, GAS7, CATSPERQ, ZIC3, ATL1, ODAM, MT4, PCDHA8, F2RL1, KRT78,
IST1, BMX, PARP8, PDHA2, MSH4, HEMK1, KPNA1, DSCAML1, ARB2A, IGDCC3, POU2F3, TLL1, IDS, ZNF577, TAS2R30, NUDT12, CASP14, FOXN3, BMPR2, KIFAP3, C3orf52, LDHB, TSTD2, RTL5, PCNT,
HSPA6, H2BC21, DGUOK, DDX60L, DHX32, ATOH7, CLDN16, JDP2, KRTAP2-2, SIX3, VN1R2, H4C8, PRICKLE2, OCIAD2, PSRC1, USP15, LRRC24, GPRC6A, NSDHL, KHDC1, C1QTNF3, KCNE3, FOXN1, APH1B, PLTP,
SORBS3, CMTR2, EIF1AY, PTPRM, PARP1, ZBED11, CNP, MCOLN2, ROPN1B, MLLT3, PRRT4, AZIN1, PRR19, SNAP91, LRRC8C, GAS2, S1PR3, APOC2, PWWP2A, SMPD3, GYPC, CDNF, TSPY4, TPD52, ABCA9,
COL4A1, NRG3, DOCK4, MSH2, FERMT1, CYBC1, FAM120B, SEMA5A, TARP, RPRD1A, ZNF260, DNAJC5G, PPFIA2, NTN3, SEPTIN14, TPP1, MTARC1, ZFYVE28, AGR2, TPH1, ANKRD11, TIMM17A, SULT6B1, PLXNA1, SHISA6,
AKAP13, SFRP2, Non-Targeting, SIGMAR1, DYM, KLC1, OR4C45, TTR, CDKL1, ZNF492, CDKL5, ERMAP, H2AP, DDX53, LRFN1, RBM20, GFRA1, HECW2, C1orf210, FBXW10, SPI1, C6orf163, GLCE, RAB15, LPIN2,
C10orf55, MTMR11, SNX9, LMF2, EXO1, ACSL5, MSR1, BOD1L1, CMKLR2, GAS2L2, CDKAL1, SPIRE1, ITGA7, FGL1, OTOR, TBC1D22A, TRA2B, PRH2, LYG2, IVL, PCDHGC4, TSHZ3, ECT2L, MRS2, OR6B1,
MTO1, CLDN17, TIMP1, RESP18, CMYA5, SETSIP, ABCB11, TRMO, OR8U1, NXT2, ATP9A, SASH1, MATCAP2, ATP10A, FERRY3, PDGFRL, SLC39A2, MYO9A, PPP3R1, PGLYRP3, UBA2, TMEM63A, REM2, DCD, PLEKHH3,
IL32, PML, SPATA7, TXNIP, PWWP3A, SIK2, FBXO34, TAS2R38, ZNF415, HSF2, UFC1, C4orf51, IRF2BPL, SLC4A3, PLA2G12A, DLAT, C9orf72, ZNF560, ZP2, SOWAHB, CXCL11, NDNF, RPLP1, HTRA1, ZNF124,
CARD6, PRDM9, RABGAP1, ZNF732, TRPC5, FZD6, GIMAP2, FXYD2, F13B, TEX46, PPP2R5D, MBOAT2, HNMT, OR13G1, FGFBP3, MMADHC, DDIT4L, AXL, HS1BP3, SYCE2, STAU2, PALLD, OR1N2, DEFB107A, NIT1,
ERVV-2, FAM131C, PRAMEF11, CST4, RABAC1, ZIK1, RIPK4, SGCB, RNF114, SND1, AOPEP, P2RX3, STK3, APP, ADGRE1, GLRA4, PUM1, ZFP2, FGFR3, PLCG2, TCF23, PRKAA2, FAM149B1, TBL1Y, OR7E85BP,
BEST3, HEPACAM, DRC5, TM9SF3, FKBP2, MYD88, PROKR1, MPHOSPH10P1, C11orf16, CCDC149, RPL36A, INKA2, DDX3Y, TM2D1, CD300LD, TEKT3, METTL25, OR4M2, LINC02913, PROM2, FCMR, ZMAT1, DPH3P1, ANKEF1, LCE1D,
FAM184A, CXXC1, H4C6, RPL39L, LRRC14B, AMIGO3, KRTAP26-1, PDIK1L, OR10A6, TYRP1, MAL, EFCAB7, FHIP1B, IGSF6, PDSS1, GPX2, ARHGAP10, SAP130, PRAMEF20, LTF, SLC26A3, TNMD, IFT70A, MAP3K3, IL15,
FKBP7, ABHD6, NKX2-5, FBRSL1, GABRG2, SLC15A1, MKRN2, LRCH1, MBLAC1, ZC3H12C, ANKS1A, OTOL1, AP3B1, ZMIZ2, FABP4, RHCG, MAP4K3, EIF4H, TBC1D9, MS4A8, MOSMO, TRPV4, ADGRG4, IFT140, INSC,
ORAI1, IGFBP2, ZFYVE26, ZNF85, TKTL1, XAGE1B, GLOD5, SLC12A6, TMEM35A, HIGD1B, GABRA4, IFNG, DENND2D, HBG1, TMEM204, FMO3, RBFOX1, WBP1L, SLC28A1, F7, OR2T11, ARL6IP1, SLC4A1, ANKRD11-AS2, CYP24A1,
MMP20, VNN3P, FERMT2, DIPK1B, IRAG2, PCP4, MINDY2, PRR14L, IL21R, BEND5, KCND2, FBXL6, GPX7, PKIG, SLC30A9, OR5F1, RIPPLY1, SLC45A2, OR4K2, HMOX1, BCKDHA, SPECC1, ZNF678, TTC39B, PRDM16,
CAMK2N2, LOC101928093, CPN2, GORAB, EXTL2, POTEB3, PAK3, OR6C2, FOXS1, CCL20, CBR4, CACNA2D3, KIF2C, IFIH1, POPDC3, SACK1F, MED1, PNPLA8, TCEAL4, BTN3A1, MEF2C, HMGXB4, ERMP1, CMBL, PLET1,
CYRIA, HSPB2, IL17RC, BBS7, HERPUD1, STYX, GORASP2, CDHR3, KDELR3, EMILIN3, SLC26A7, TEX38, MFHAS1, IQCJ-SCHIP1, SPHKAP, COPS8, PIGG, TERB1, TMEM150B, OR13C4, ATP6V1G2, COL4A6, OTUD1, APOBEC3H, USP9Y,
SRGN, QRFP, LRP11, PHF20, OR52E8, ROBO3, CSN1S1, SPDEF, BMP5, S100A2, GOLGA8A, PDX1, FARSB, KCNJ13, BDH1, RIF1, SRR, ERO1B, RFPL4B, ANAPC4, ZNF789, ENKUR, CHRNA6, PTGES3L-AARSD1, FAM47E-STBD1,
IKBKE, SOX13, DCAF15, CCR9, CLDN20, ARHGAP44, SMPDL3B, ELL3, PHLDB1, ZNF326, ABCA2, MCHR2, ASB15, NHS, ETFB, PPIL1, ZAR1L, KATNBL1, SRPRB, COX6B2, TMEM70, IFITM2, LAMTOR2, C6orf47, SSX4B,
ZNF513, HNRNPH1, LRRCC1, RAB6C, CDCA4, UBN1, BMAL2, TNFAIP3, LCE2C, STEAP2, DRC11L, FOXN2, CMTM1, TUBA4A, PEMT, RNF169, KRTAP4-2, MAFF, FLRT1, TXNDC2, TIPE3, CXCL13, PDILT, NR2F1, SMAD1,
ZNF555, SHROOM4, TNFRSF17, KCNT1, PLOD3, FAM131B, FASTK, SLC25A33, TOR2A, LSG1, CA12, GAREM1, RTEL1, RHAG, MRGPRX1, OR2M4, VAV1, CDH18, TAS2R46, PLEKHA3, ACYP2, CDC37L1, PHC3, CCPG1, LPO,
UBQLNL, PLCL1, MTRNR2L5, C17orf75, H2BC8, CACNG1, RFPL4AL1, DNAJC10, HAUS5, WDR45, OR6M1, APTX, SKP2, DNAJC15, TBCCD1, OLA1, FXYD7, PKP4, OR51G1, GBX2, GRM3, L1TD1, POFUT1, KRTAP19-3, DAXX,
PALM2AKAP2, CHST12, CCNB2, CES3, MBD1, ZGRF1, IFNE, MPHOSPH8, RCSD1, HSD17B14, GNPDA2, OGN, RFX3, RIPPLY2, RNASE13, OR1K1, CYBRD1, RAPGEF6, PRH1, CFAP144, CLSTN2, SELL, ANKS1B, CHD1L, SPMIP5,
PCDH17, KCNK12, NOMO3, EZH1, ZFP92, SLC67A1-AS, TOMM6, FBXO2, COPG1, SERINC4, UBAP1L, CSRP3, HDHD5, TMEM214, LOXL1, CTDSP1, RABEPK, TM4SF18, NRIP1, CDKN1C, SCYL2, UIMC1, HAUS6, OR8D1, NSUN5,
PDPN, LCLAT1, IFNA10, KLF5, UBD, VPS37A, PTK7, VGLL3, MGAT3, EGLN1, TSPAN7, TLK1, TTLL4, ZNF524, PCK1, SPN, BDKRB2, CEP78, MKRN1, ZSCAN29, LLGL2, OR5H1, SIRPD, R3HCC1L, GHITM,
HCK, ERGIC3, PDE6H, FASTKD4, MPC1, PLXDC2, DNAH1, KRT6B, IGSF3, FAM220A, NRN1, OR13C8, MAGEB17, ARMH1, OR52N1, SPINK4, LOC388282, BLM, ITGB1, ZNF117, SOS1, PHOX2B, ANAPC15, IKZF1, OR56B4,
COG6, GALNT16, CEP128, WDR35, DUSP15, ROS1, OLAH, CCDC69, ARPIN, RAX, CCDC148, HTRA3, ABCC4, PTH2R, ATP7B, KANK3, THAP2, TSPAN9, OR8K5, TXNDC15, EIF2AK3, BSN, LRRC14, KCNQ3, MLNR,
ABCC6, ITGAE, CCDC97, SPRYD7, OR8B12, KLF6, ACOT9, ARL16, MTRNR2L3, CBY1, KLHL32, SOX8, SLC16A14, GARIN3, YTHDC1, UBASH3B, RIT2, ZNF780B, HBM, B3GAT1, CPB2, NLGN4Y, ZDHHC15, HLA-F, PLCD3,
MYH4, HTR3E, SLIT3, MANBA, TSPAN10, MND1, FUCA2, RARRES1, IQCH, E2F7, EFEMP2, ATM, TEX14, MAN1C1, ZNF346, C11orf68, RNF146, MYOD1, MS4A12, EFHC2, C20orf144, OTUD4, ADORA3, MZT2A, ZMYND12,
SLC35F6, TAOK2, H3C7, MAS1, TYW5, OR1C1, MNS1, ARHGAP11B, ACYP1, KRT32, CT45A9, CTSS, SFXN4, SPAG9, UBE2W, KIAA0586, ADNP2, GJA3, TMEM71, DGKE, ZNF511, ATG13, EDAR, PAPOLG, FHIT,
TUBA8, GGT1, ZNF410, FUOM, DPRX, CGREF1, ORAI2, CCND2, FIS1, FYCO1, FGF11, PRKN, NIPAL1, UBXN6, HSD17B1, NBEAL1, CXCR1, TMPRSS11D, DRG1, KNTC1, PRR23C, CES4A, SLC9A4, KRT222, LIMD1,
PCK2, KRTAP4-3, TSSC4, SGSM2, RASGRP1, NOB1, RBMXL1, BPIFA2, LTA4H, TEKT1, UBE2K, FZD1, LINC02906, INPP5J, AGPS, MMP25, RBMX2, CHL1, SHOC2, CREB3, MLLT1, FGF22, OR8G1, KDM7A, SNTB2,
ZNF747, SMARCA4, STARD13, HPGD, SPTAN1, ARMCX4, HDGF, FCGR2B, JUND, CD2BP2, COL4A4, PTPN2, MYO1A, AQP11, GINS4, TRIM61, C2orf69, PAFAH2, PTBP3, CT83, BLZF1, OTUD3, TMCO1, LINC02870, AP4B1,
SRPX2, MIR1-1HG, AKAP5, FAM229B, UGT8, RB1, ARSA, ZNF878, PEX12, ZNF558, SYTL1, DNAJC4, ACAD8, ANXA1, MS4A6E, TNS1, BAG1, ADAM10, ARHGAP30, CHD2, ZNF862, TMF1, SPDL1, SLC35F5, DNAH3,
WNT7A, UST, ATP4B, RASSF6, RFPL1, LGALS9C, SFRP4, DNAH7, H2BC7, ASXL1, ITSN2, PLAAT4, SERPIND1, CORO1B, B3GALT4, LOC403312, ZNF595, IPO8, SCAF1, GATA5, PRB4, ACD, BCLAF1, MEIOB, BRMS1L,
MEGF9, EPS15, OR5M11, USH1C, BLCAP, KCTD19, EFCAB5, MTCL1, OR56B1, LDB3, KBTBD2, COX10, TMCO5A, CCL4, PLA1A, AMBRA1, AK4, CRYBA1, TPR, OR1Q1, LRRC75A, PPP1R13B, RNF145, MEIKIN, DIRC1,
SLC26A2, SCN8A, OR14J1, CCDC122, LOC158434, SEC14L4, RRP12, SPTSSA, CENPH, EEF1D, THAP10, SERPINB4, USP25, CNPPD1, GRAPL-AS1, OPCML, SMCP, SEMA3F, RECQL, CCNDBP1, UNC13B, ZEB2, CHRNA7, SFT2D2, EEF1AKMT1,
CACNA1I, RMI2, HTR6, QSER1, TAGAP, EGFR, PPARA, ZNF286B, RAP2A, OR4C13, CSNK1G1, NUDCD1, CD9, DEUP1, PDZD7, OR1S2, EIF3L, ABCC2, OPLAH, VPS39, THYN1, ZDHHC11, FAM151A, IRF7, LPAR1,
MRPS15, SCAPER, GNA14, CBR3, KIF25, ZNF572, DESI1, FAF1, OR5D16, SMCHD1, CCSER2, AP4E1, OR8A1, NAT14, MMP11, NXPH1, SNX13, AMH, FOXO4, AEBP2, CLEC4E, SMARCAL1, CDH13, MTFR1L, ALPI,
PINK1, CDY1, MTERF1, DEFA1, CDH5, MLF2, SLC12A8, NPIPA2, PARVG, QPCT, GPC1, SEPTIN10, SUGCT, CHMP4A, RRAS2, BLID, KCNA2, ODC1, MAP3K5, SLC38A11, MASTL, CRYBB2, HHLA2, OARD1, TBXAS1,
OXR1, PAGE5, KIF5B, MS4A2, CEP76, COQ10B, BCKDHB, ZNF443, BMP7, IFITM10, TRIM45, OR4X1, COL3A1, COX7B2, KIF13B, RNF187, ANKFN1, ACOX2, GOLM1, SYN3, ZKSCAN4, ATXN3L, GAS6, OAT, MTAP,
ZNF367, ABCB7, DERA, SEMG1, HTR2A, CLDN24, NPEPPS, PLVAP, SLC49A4, TP53, NANS, KLHL20, USP14, HOXA7, STK32C, FXR2, C1QTNF12, SMIM22, TUBG1, SEC24C, NEDD4, EYS, TMSB15B, IL17D, BNIP3,
IRX5, OPTN, MAGEB4, ZDHHC17, LRRC45, UBR7, LINC02873, LRFN4, FNIP2, SDC1, PIBF1, EPB42, ZKSCAN5, TMEM247, ATP6V1C2, NT5M, TAS2R20, DTX2, ZNF300, PPM1J, RND1, GPR148, GPR35, TRHR, CLPSL1,
EBLN1, FBXO10, JMY, UPF3B, CH25H, ANKHD1, DEPDC4, TAS2R19, MTRNR2L4, OR10J5, COG7, TSPAN12, ADGRG5, ANKRD30B, CASP3, AP3D1, CYP8B1, WNT2, SPIC, OR2T3, CECR2, ZNF319, SDR39U1, ST6GAL1, OCIAD1,
CDK5R2, PRMT2, RAB5B, FNDC10, CHRNG, YEATS4, TRIM64, AKT3, MLKL, VPS50, CYP11B1, RIPK3, HMGCL, RETREG1, APOBEC3B, FREY1, ACTL7B, SPMIP3, TPRG1L, NFE2L2, C2orf76, MARK3, NEDD9, DTD2, BANK1,
RANBP3L, HMGB3, UEVLD, STK33, ARFGAP3, SLC5A11, DCT, ALDH5A1, THPO, ENPP3, ALX3, TLR8, RAPGEF5, TDRD6, WNT8A, STAC2, CETN2, NAT16, TSC22D4, MTF2, CTTNBP2, UCHL3, AP1AR, TBC1D10B, PRR30,
FBXL20, CIMIP7, GSTT2B, ARL4C, NCBP2, CCDC3, NTAN1, SLC32A1, MGAT2, MTRR, PLCXD1, CATSPER1, TMBIM6, MANBAL, PBDC1, MAB21L1, DBT, VCY, VIPR1, ETAA1, BTC, RELCH, CHRNA2, DEFA5, AQP6,
NDUFS5, HBS1L, CMAS, BEND7, LMO2, RBFOX3, GAGE1, INO80B, TRPM8, VPS37B, MARCHF1, WIPF1, SH3GL2, ISOC1, MAGEA5P, LYSET, TMEM60, HSPA13, OR1I1, MPP7, GALNT7, OSBPL10, RNF213, CDC25B, ATF4,
GEM, DHRS7, YME1L1, CTHRC1, SH3BGR, CRYBB3, CNBP, HINT3, SNIP1, DISC1, CEP120, LIMS2, SH3RF1, PMFBP1, PCMTD1, CHN1, GFUS, KCTD12, RALBP1, CEP104, MYH10, RASL11A, FADS1, SPAG8, SLC39A12,
CAPZA2, NHEJ1, UGT3A2, MCHR1, OR4K5, SSR4, NUP155, GPALPP1, LCE1C, CST5, FNBP1L, GRXCR2, ATP13A3, LBH, MAK, SLC31A1, MCM9, GDNF, C6orf62, FOSL1, INO80C, HMGB2, DEK, TAF11, GATAD1,
SLC39A3, HMOX2, PHKA1, TTC8, GNE, DENND4A, KMT5C, PLXND1, PALMD, LAMP1, SP110, KCNQ2, MON2, UBR3, PFN2, AGA, CCBE1, MAST4, PAK6-AS1, FAM171B, RANBP6, SKAP1, BEST4, MPI, CFAP99,
RGPD1, UBE2R2, BCAN, CAPN6, PRAMEF4, HMGN4, ZNF624, TEX19, ORMDL2, COQ6, ANAPC1, RBPJL, GPR34, STK31, BRIP1, BCO1, PCDHGB2, FSD1L, OC90, RNF103-CHMP3, SMG9, ZNF431, BIVM-ERCC5, RBMY1B, CYP2C18,
EFCAB14, SLC25A19, RAP1GAP2, SCOC, GCN1, CIAPIN1, USP17L24, OR13F1, GAP43, SEC14L3, PPM1F, GRAMD2B, MAML2, SENP3, IVD, NNAT, NOX5, ZNF592, ATP13A4, TRAPPC14, ERC2, DENND4C, MTNR1A, GCLC, OR13C3,
PLSCR4, DRICH1, MIS12, EBF4, SLC39A9, ADAMTSL5, RBPJ, SPAG7, SEC62, TMEM106A, DISP2, ODF4, DUSP21, CERS1, SFXN1, PNLDC1, PABIR3, DPP3, KNCN, ZNF12, PLEKHG4B, VIT, SLC25A32, ELMO1, DNAJB6,
BACH1, SDF4, PHLPP1, GLG1, REG3G, ZNF141, DRD4, PHF6, ARR3, TMEM45B, MSMO1, CEP83, SEMA7A, CAPZA3, RGS17, ZC3HC1, SFI1, SPDYA, PGPEP1L, CYP3A4, CFAP58, TTPAL, OTOGL, SPTBN5, SMIM24,
PET100, SZT2, PLEKHS1, OR4A5, FLT4, RHBDL1, SCN5A, GGA2, SPATA13, PIAS4, CPEB1, KIF1A, PACS1, CGGBP1, NME1, KBTBD8, ATP5MF-PTCD1, DYTN, ST3GAL2, RYK, RLIG1, MAMDC4, NR1D1, SERPINA1, ACSF3,
SSR2, TGFBR2, ACAD11, DMRT3, ITM2C, TPD52L3, RAB21, NAXD, CFAP97D1, ASXL3, NXF2, TC2N, RIC8A, ALB, SPCS1, AASS, ATG2B, PMM2, ZCCHC17, TM9SF2, ZNF280D, ZNF559, CLEC12A, ADCY8, GFM2,
LURAP1L, FAP, HEBP2, FBXO9, CAB39L, ACAD10, SLC7A6, RBIS, BCAS3, ZNF354C, FIGNL1, OPRL1, HTT, SERPINB10, IQCB1, ZSCAN26, ZNF764, PRIM1, GDPD1, NDUFC1, CPT1B, PRXL2B, FAT3, CLEC1B, DCUN1D1,
RDH8, MOSPD1, SLC51A, REV1, NUFIP2, CLK4, DIS3L2, CCL3, CRYGA, P2RX2, STEEP1, PELATON, IL17C, FIG4, NDUFA13, CHUK, RFK, SLC6A6, CDC34, COA4, SH3D19, CHMP3, WDSUB1, USP37, DBX1,
ANTXR1, STK16, IQCF3, LMO4, SPINT1, TMEM229A, HNRNPA3, ZSCAN30, WNT2B, SAMD8, PRKDC, PTGES3, GPHB5, CHMP7, TACO1, BEX3, SERINC3, CNKSR1, SS18, WDR20, CFAP161, EXT1, PAN2, POLM, NDUFA2,
RPAP1, CRKL, TMEM156, CUZD1, EPG5, BZW1, OR8J1, ARPC1A, ZNF597, COQ3, TAF7L, ASB7, PIK3R5, WFDC11, GUCY1A1, SLC5A3, NDUFB10, VAC14, PRUNE1, TIPIN, SCAI, LUC7L2, UBE2H, ZNF664-FAM101A, RNF214,
STX1A, BPIFB3, FBXW2, SFMBT1, GMNN, KIAA2013, NOL3, GPR65, UBE2E1, CCDC47, NDUFAF1, API5, COQ7, NHLRC2, HNRNPR, TYMS, SRSF5, UBE2J1, LCMT2, HPRT1, AKTIP, PSKH2, COPRS, SRSF6, SLC12A9,
PRR15, NCKAP1L, RAB11FIP3, L3MBTL3, FAM193A, GID4, ETFDH, KHDRBS1, CUL5, TVP23C, APOA1, PHIP, METTL23, SLC7A11, DNAJA1, NADK2, RPP25, TRAPPC2L, RELB, NFKBIA, NDUFB3, UBE2G1, DCP2, OCRL, CACNG3,
ARIH2, BCS1L, MED23, PPP4R3B, NDUFS8, TIMMDC1, MLLT10, NUDT2, MIER3, GAL3ST3, ATOSB, WDTC1, SLC35A1, SLC43A2, ZNF174, GHRHR, XRN1, DDX19B, ADSS2, ZNF14, MTHFD1L, RRAGC, ANGPTL4, SENP8, PDE12,
IREB2, KDM6A, SHMT2, PIK3AP1, NDUFB11, PIM1, AHR, IDE, PYCR2, ASB8

Screen: Increased/decreased drug resistance in DS, selinexor 200.0 nM
Hit genes with a positive lfc show increased resistance to selinexor|Hit genes with a negative lfc show increased sensitivity to selinexor
Cells: DS (Diffuse Large B-cell Lymphoma Cell)
Setup: Drug Exposure, 15 Days, selinexor 200.0 nM
Phenotype: response to chemicals
